Set: CPC006 SNGM 6H-mln2238-10.0
Species: Homo sapiens
Database: Enrichr library LINCS L1000 Chem Pert
Set type: genes differentially expressed after treatment with a drug or compound
Resource: https://clue.io/

Up-regulated or higher (73):
CCDC59 MAPKAPK5-AS1 KPNA6 AMZ2 PRCP APLNR IFNA2 IL16 HSPH1 CALM3 DDX31 EHD3 PPP6R1 OPLAH APEH PHGDH SLC38A7 TCERG1 HOMER2 ARHGAP35 AMDHD2 COPZ2 FNBP1 ASRGL1 UBQLN2
GFI1 OGT GPHN KIF5C DOCK9 CREM CAPN11 HSP90B1 CIAO3 AP2S1 ARL2BP NREP HEG1 TOMM70 BIRC5 ATP2B2 CALU C11orf71 ATXN7L1 PTMA CAPZA2 CDHR1 SLC1A4 DDX23 PTK2B
NOX4 CLCN7 LDLR OGFOD1 SLC27A3 PRR7 CASP1 BSPRY DNAH9 VIPAS39 DICER1 CCL25 AMT LOXL1 CDADC1 HSD17B11 FUT6 MELK ZNF586 ANO2 ANO1 CEACAM21 HNF4G

Down-regulated or lower (124):
- ACAA2 (acetyl-CoA acyltransferase 2)
- ACOX1 (acyl-CoA oxidase 1)
- ADAMTS7 (ADAM metallopeptidase with thrombospondin type 1 motif 7)
- ADK (adenosine kinase)
- AFF1 (ALF transcription elongation factor 1)
- AFM (afamin)
- AGPAT1 (1-acylglycerol-3-phosphate O-acyltransferase 1)
- ALPL (alkaline phosphatase, biomineralization associated)
- ANGEL2 (angel homolog 2)
- ANK2 (ankyrin 2)
- ANPEP (alanyl aminopeptidase, membrane)
- APIP (APAF1 interacting protein)
- APMAP (adipocyte plasma membrane associated protein)
- APOA1 (apolipoprotein A1)
- ARAP2 (ArfGAP with RhoGAP domain, ankyrin repeat and PH domain 2)
- ARL2BP (ARF like GTPase 2 binding protein)
- ARMH3 (armadillo like helical domain containing 3)
- ARSL (arylsulfatase L)
- ATF4 (activating transcription factor 4)
- ATP2B1 (ATPase plasma membrane Ca2+ transporting 1)
- B2M (beta-2-microglobulin)
- B4GALT3 (beta-1,4-galactosyltransferase 3)
- BCLAF1 (BCL2 associated transcription factor 1)
- BEND5 (BEN domain containing 5)
- BHMT2 (betaine--homocysteine S-methyltransferase 2)
- BMP3 (bone morphogenetic protein 3)
- BNIP3L (BCL2 interacting protein 3 like)
- CACNB1 (calcium voltage-gated channel auxiliary subunit beta 1)
- CADM4 (cell adhesion molecule 4)
- CALM1 (calmodulin 1)
- CAPN9 (calpain 9)
- CAST (calpastatin)
- CCDC40 (coiled-coil domain 40 molecular ruler complex subunit)
- CCL5 (C-C motif chemokine ligand 5)
- CD3E (CD3 epsilon subunit of T-cell receptor complex)
- CD63 (CD63 molecule)
- CD80 (CD80 molecule)
- CEP135 (centrosomal protein 135)
- CHCHD7 (coiled-coil-helix-coiled-coil-helix domain containing 7)
- CHD3 (chromodomain helicase DNA binding protein 3)
- CHN2 (chimerin 2)
- CLEC4A (C-type lectin domain family 4 member A)
- CNOT7 (CCR4-NOT transcription complex subunit 7)
- CNTLN (centlein)
- COL4A3 (collagen type IV alpha 3 chain)
- COPB2 (coat protein complex I subunit beta 2)
- COPS7B (COP9 signalosome subunit 7B)
- COPS8 (COP9 signalosome subunit 8)
- CRK (CRK proto-oncogene, adaptor protein)
- CTNNA1 (catenin alpha 1)
- CTSS (cathepsin S)
- CTSZ (cathepsin Z)
- CTTN (cortactin)
- CYP2A7 (cytochrome P450 family 2 subfamily A member 7)
- DAXX (death domain associated protein)
- DBP (D-box binding PAR bZIP transcription factor)
- DCPS (decapping enzyme, scavenger)
- DHRS2 (dehydrogenase/reductase 2)
- DOCK6 (dedicator of cytokinesis 6)
- DRD1 (dopamine receptor D1)
- DSP (desmoplakin)
- DTNA (dystrobrevin alpha)
- DUSP4 (dual specificity phosphatase 4)
- EHMT1 (euchromatic histone lysine methyltransferase 1)
- ELAVL1 (ELAV like RNA binding protein 1)
- ELK4 (ETS transcription factor ELK4)
- EPHX2 (epoxide hydrolase 2)
- EPS15L1 (epidermal growth factor receptor pathway substrate 15 like 1)
- EPS8L2 (EPS8 signaling adaptor L2)
- ERG28 (ergosterol biosynthesis 28 homolog)
- F3 (coagulation factor III, tissue factor)
- FAM135A (family with sequence similarity 135 member A)
- FAM184A (family with sequence similarity 184 member A)
- FANCI (FA complementation group I)
- FBXO9 (F-box protein 9)
- FDFT1 (farnesyl-diphosphate farnesyltransferase 1)
- FGFR1 (fibroblast growth factor receptor 1)
- GAPDH (glyceraldehyde-3-phosphate dehydrogenase)
- GPATCH3 (G-patch domain containing 3)
- GTF2H3 (general transcription factor IIH subunit 3)
- HLA-DMA (major histocompatibility complex, class II, DM alpha)
- IER3 (immediate early response 3)
- IGF2R (insulin like growth factor 2 receptor)
- IL12A (interleukin 12A)
- ITGBL1 (integrin subunit beta like 1)
- LBP (lipopolysaccharide binding protein)
- LHX2 (LIM homeobox 2)
- LINC01565 (long independently transcribed non-coding RNA 1565)
- LSR (lipolysis stimulated lipoprotein receptor)
- MIIP (migration and invasion inhibitory protein)
- NAV2 (neuron navigator 2)
- NOSIP (nitric oxide synthase interacting protein)
- NOX1 (NADPH oxidase 1)
- NPR2 (natriuretic peptide receptor 2)
- NR2E3 (nuclear receptor subfamily 2 group E member 3)
- NRF1 (nuclear respiratory factor 1)
- PCLAF (PCNA clamp associated factor)
- PMAIP1 (phorbol-12-myristate-13-acetate-induced protein 1)
- PTPRC (protein tyrosine phosphatase receptor type C)
- RABEPK (Rab9 effector protein with kelch motifs)
- RAC2 (Rac family small GTPase 2)
- RUVBL1 (RuvB like AAA ATPase 1)
- SATB1 (SATB homeobox 1)
- SHC1 (SHC adaptor protein 1)
- SNX13 (sorting nexin 13)
- STAT5B (signal transducer and activator of transcription 5B)
- SUB1 (SUB1 regulator of transcription)
- TEAD3 (TEA domain transcription factor 3)
- TGM2 (transglutaminase 2)
- TIMCC (TIM double twin CX3C motif chaperone)
- TMEM230 (transmembrane protein 230)
- TOP2A (DNA topoisomerase II alpha)
- TP53BP1 (tumor protein p53 binding protein 1)
- TRMT5 (tRNA methyltransferase 5)
- TSPAN4 (tetraspanin 4)
- WASHC3 (WASH complex subunit 3)
- XRCC4 (X-ray repair cross complementing 4)
- ZDHHC6 (zDHHC palmitoyltransferase 6)
- ZKSCAN4 (zinc finger with KRAB and SCAN domains 4)
- ZNF783 (zinc finger protein 783)
- ZNF79 (zinc finger protein 79)
- ZNHIT2 (zinc finger HIT-type containing 2)
- ZNHIT3 (zinc finger HIT-type containing 3)
- ZNHIT6 (zinc finger HIT-type containing 6)
